Anethole trithione_NCI-H596
Homo sapiens, Harmonizome dataset Tahoe Therapeutics Tahoe 100M Perturbation Atlas

Anethole trithione perturbation in NCI-H596 cell line (Tahoe Therapeutics)

Set type: drug perturbation
Association: gene-drug perturbation associations by differential expression of gene following drug perturbation
Measurement: gene expression by RNA-seq

Increased expression (60):
- TXNRD1 (thioredoxin reductase 1)
- IMMP2L (inner mitochondrial membrane peptidase subunit 2)
- AGAP1 (ArfGAP with GTPase domain, ankyrin repeat and PH domain 1)
- NIPBL (NIPBL cohesin loading factor)
- ASPH (aspartate beta-hydroxylase)
- PRKCA (protein kinase C alpha)
- FTL (ferritin light chain)
- PICALM (phosphatidylinositol binding clathrin assembly protein)
- DOCK4 (dedicator of cytokinesis 4)
- GBE1 (1,4-alpha-glucan branching enzyme 1)
- HSPD1 (heat shock protein family D (Hsp60) member 1)
- ELL2 (elongation factor for RNA polymerase II 2)
- EPB41L2 (erythrocyte membrane protein band 4.1 like 2)
- COL5A1 (collagen type V alpha 1 chain)
- HMGA2 (high mobility group AT-hook 2)
- SMYD3 (SET and MYND domain containing 3)
- GSK3B (glycogen synthase kinase 3 beta)
- OGA (O-GlcNAcase)
- FRMD5 (FERM domain containing 5)
- ATP2A2 (ATPase sarcoplasmic/endoplasmic reticulum Ca2+ transporting 2)
- APBB2 (amyloid beta precursor protein binding family B member 2)
- RPL37A (ribosomal protein L37a)
- EFNA5 (ephrin A5)
- KCNQ5 (potassium voltage-gated channel subfamily Q member 5)
- PITPNC1 (phosphatidylinositol transfer protein cytoplasmic 1)
- UBE3C (ubiquitin protein ligase E3C)
- FNBP4 (formin binding protein 4)
- SAMD4A (sterile alpha motif domain containing 4A)
- PIK3C2A (phosphatidylinositol-4-phosphate 3-kinase catalytic subunit type 2 alpha)
- ANKRD28 (ankyrin repeat domain 28)
- LPP (LIM domain containing preferred translocation partner in lipoma)
- VTI1A (vesicle transport through interaction with t-SNAREs 1A)
- PDLIM5 (PDZ and LIM domain 5)
- WDFY2 (WD repeat and FYVE domain containing 2)
- MT2A (metallothionein 2A)
- ROCK1 (Rho associated coiled-coil containing protein kinase 1)
- KDM6A (lysine demethylase 6A)
- TOP1 (DNA topoisomerase I)
- INSIG2 (insulin induced gene 2)
- P4HB (prolyl 4-hydroxylase subunit beta)
- HSPA5 (heat shock protein family A (Hsp70) member 5)
- HSP90B1 (heat shock protein 90 beta family member 1)
- ESYT2 (extended synaptotagmin 2)
- MAML3 (mastermind like transcriptional coactivator 3)
- FAT1 (FAT atypical cadherin 1)
- RAD51B (RAD51 paralog B)
- PDE4D (phosphodiesterase 4D)
- CD44 (CD44 molecule (IN blood group))
- NEBL (nebulette)
- MYOF (myoferlin)
- PHF21A (PHD finger protein 21A)
- FNDC3B (fibronectin type III domain containing 3B)
- PTMA (prothymosin alpha)
- PRRC2C (proline rich coiled-coil 2C)
- WSB1 (WD repeat and SOCS box containing 1)
- DPP10 (dipeptidyl peptidase like 10)
- ERO1A (endoplasmic reticulum oxidoreductase 1 alpha)
- ZC3HAV1 (zinc finger CCCH-type containing, antiviral 1)
- FN1 (fibronectin 1)
- NKD1 (NKD inhibitor of Wnt signaling pathway 1)

Decreased expression (38):
NDRG1, VIM, VMP1, GAPDH, DST, PABPC1, IGFBP3, UBA6, TENM3, TPT1, LIMS1, PDE10A, PSD3, MMAB, CANX, STC1, NFAT5, GNAS, AKAP12, CDH13, RBM39, MAP3K2, NAMPT, INHBA, COL6A3,
RABGEF1, EXT1, IFRD1, TMSB10, SCD, FMNL2, NALF1, DSCAM, CNOT2, KDM3A, UBE2R2, PDE3A, TRIO
